Gene set: LJP005 MCF10A 3H-CP466722-10
Species: Homo sapiens
Database: Enrichr library LINCS L1000 Chem Pert
Set type: genes differentially expressed after treatment with a drug or compound
Resource: https://clue.io/

Up-regulated or higher (51):
ACSL1 ARHGEF2 ASNS ATF3 ATF4 AZGP1 CARS1 CBS CDH1 CHAC1 CMAHP CRIP1 DDIT4 DUSP1 GADD45A GADD45B GARS1 GDF15 HBB HEBP2 HLA-DPA1 IER2 IGFBP3 IGFBP5 KLF6
MFAP5 MME MTHFD2 NUPR1 OSBPL1A PCK2 PHGDH PLAU PMAIP1 PSAT1 PSPH SAT1 SHMT2 SLC35F2 SLC38A1 SLC38A2 SLC7A11 SLCO4A1 SNHG32 STX1A TNFAIP6 TRIB3 TSC22D3 UGT2B28 VPS28
XBP1

Down-regulated or lower (52):
- SNAP25 (synaptosome associated protein 25)
- HSPA1A (heat shock protein family A (Hsp70) member 1A)
- PCP4 (Purkinje cell protein 4)
- TBP (TATA-box binding protein)
- KCTD12 (potassium channel tetramerization domain containing 12)
- GLIPR1 (GLI pathogenesis related 1)
- PRPF4 (pre-mRNA splicing tri-snRNP complex factor PRPF4)
- SPP1 (secreted phosphoprotein 1)
- ERAP2 (endoplasmic reticulum aminopeptidase 2)
- ODC1 (ornithine decarboxylase 1)
- GEM (GTP binding protein overexpressed in skeletal muscle)
- CA12 (carbonic anhydrase 12)
- MSMO1 (methylsterol monooxygenase 1)
- PTHLH (parathyroid hormone like hormone)
- TIPARP (TCDD inducible poly(ADP-ribose) polymerase)
- PFN2 (profilin 2)
- HSPA8 (heat shock protein family A (Hsp70) member 8)
- LAPTM4B (lysosomal protein transmembrane 4 beta)
- CLIC3 (CLIC family member 3)
- GPR65 (G protein-coupled receptor 65)
- CTSC (cathepsin C)
- CCL19 (C-C motif chemokine ligand 19)
- RRS1 (regulator of ribosome synthesis 1)
- HMGCS1 (3-hydroxy-3-methylglutaryl-CoA synthase 1)
- TNS3 (tensin 3)
- CD86 (CD86 molecule)
- CXCL13 (C-X-C motif chemokine ligand 13)
- MMP7 (matrix metallopeptidase 7)
- LYN (LYN proto-oncogene, Src family tyrosine kinase)
- CEACAM6 (CEA cell adhesion molecule 6)
- SACS (sacsin molecular chaperone)
- HLA-DQA1 (major histocompatibility complex, class II, DQ alpha 1)
- CAMK2N1 (calcium/calmodulin dependent protein kinase II inhibitor 1)
- NRIP1 (nuclear receptor interacting protein 1)
- PAM (peptidylglycine alpha-amidating monooxygenase)
- PLIN2 (perilipin 2)
- EPHA3 (EPH receptor A3)
- ANGPT1 (angiopoietin 1)
- MEIS1 (Meis homeobox 1)
- FEZ1 (fasciculation and elongation protein zeta 1)
- SERPINB2 (serpin family B member 2)
- BAG2 (BAG cochaperone 2)
- PTGDS (prostaglandin D2 synthase)
- PALLD (palladin, cytoskeletal associated protein)
- HSPA2 (heat shock protein family A (Hsp70) member 2)
- CX3CR1 (C-X3-C motif chemokine receptor 1)
- CLU (clusterin)
- ADRB2 (adrenoceptor beta 2)
- VPS72 (vacuolar protein sorting 72 homolog)
- LCN2 (lipocalin 2)
- OLFM4 (olfactomedin 4)
- CHD7 (chromodomain helicase DNA binding protein 7)
